Gene set: LASP-1 knock-down by shRNA GSE60322 mcf7:204
Species: Homo sapiens
Database: Enrichr library MCF7 Perturbations from GEO
Study: GSE60322
Set type: genes differentially expressed in MCF7 cells after a perturbation
Resource: http://www.ncbi.nlm.nih.gov/geo/

Up-regulated or higher (456):
ABCA8, ABCB1, ABCB4, ABCC4, ACOXL, ACVR1C, ACVR2A, ADGRG2, ADGRG6, AFF2, AKT2, ALDH1A2, AMOT, ANKEF1, ANKRD18A, ANKRD20A2P, ANKRD29, ANO4, ANOS1, AP1S2, APCDD1, AQP4, ARHGAP28, ARHGEF35, ARHGEF5,
ARMCX2, ARSJ, ASXL3, ATP8B1, ATPSCKMT, BCHE, BEX1, BMP3, BNC1, BTG2, C14orf39, C2CD2, C6orf141, C8orf34, CA12, CA5B, CABLES1, CACNA2D1, CAPN6, CAV1, CAV2, CCBE1, CCDC68, CD109, CDC14A,
CDH1, CDH7, CDK16, CDK6, CDO1, CEMIP2, CEP192, CERKL, CGREF1, CHAC2, CHN2, CHST9, CIRBP-AS1, CLDN1, CLIP4, CLPTM1L, CNDP2, CNNM1, CNTN1, CNTNAP3B, COCH, COL14A1, COL21A1, COL4A5, COLEC12,
CPLANE1, CPNE4, CPQ, CR2, CRABP2, CROT, CSRP1, CTSZ, CUZD1, CYBA, CYBB, CYP2U1, CYP4X1, DDX3X, DLEU2, DLG3, DMXL1, DNAH11, DNAH14, DPY19L2, DPY19L2P1, DPY19L2P2, EDA2R, EDEM3, EFEMP1,
EGF, EGFLAM, ELAC1, ELOVL2, EMB, ENO4, ENOX2, ENPEP, ENPP2, ENTPD1, EPAS1, EPB41L3, EPB41L4A, EPC2, EPCAM, EPHA7, EPM2AIP1, ERBB4, ERV3-1, ESRP2, ETV1, EYA1, F8, F8A1, FAM111B,
FAM184A, FAM218A, FANCF, FAS, FCGR2A, FERMT1, FGF5, FGF7P6, FIP1L1, FLJ37201, FLJ45248, FRMPD4, FSTL4, FUCA2, GALC, GALNT3, GALNT5, GHR, GJA1, GLS2, GLYATL2, GNG11, GNG2, GPD2, GPR160,
GPR50, GPR75, GRAMD2B, GSPT2, GSTT2B, H2BP1, HACD4, HAS2, HFM1, HHIP, HLA-DPA1, HLA-DRB5, HMCN1, HMGA2, HMGCLL1, HOXA1, HOXB2, HPGD, HS6ST2, IFI16, IFIT5, IFT70A, IFT70B, IKZF3, IL12A,
IL12RB2, IL18, IL20RA, INTS6L, IRAK1BP1, IRAK4, IRF6, JAKMIP2, JPX, KAAG1, KCNJ2, KCNK2, KDM6A, KIAA0040, KICS2, KIF5C, KLHL14, KMT2B, KRCC1, L3MBTL4, LAMA4, LCP1, LDB2, LGALS8, LGR5,
LHX9, LIFR, LIN28B, LINC00328, LINC00665, LINC01116, LINC01128, LINC01963, LOC100127972, LOC100131860, LOC100420587, LOC403323, LOC440173, LOC653653, LONRF3, LRCH2, LRP2, LRRC34, LRRC7, LXN, LYPD6B, MAL2, MAOA, MAPK13, MARVELD2,
MBLAC2, MBNL3, MCOLN3, MCTP1, MCTP2, MED14, MED29, MEIOC, MET, MIR221, MIR646HG, MLH1, MLH3, MPZL2, MSL3B, MTARC1, MTMR7, MYD88, MYO3A, MYOM2, NAA10, NAAA, NABP1, NEDD4L, NIBAN1,
NIPAL2, NKAIN2, NLGN1, NOSTRIN, NRCAM, NRG3, NXPH4, OCIAD2, OFD1, OR2A4, OSMR, OXCT1, P2RX5, P3H2, PAPSS2, PARP12, PARP9, PAX9, PBDC1, PCDH19, PCF11, PDE1A, PDE3B, PDE4D, PDE8B,
PEG10, PHC3, PHF10, PHF11, PIEZO2, PIGM, PIGN, PIGW, PLAC1, PLBD1, PLP2, PLXNA2, POF1B, PROM1, PRRG1, PSEN2, PTCHD4, PTGER2, PTGR3, PTPN20, QNG1, QPCT, RAB27B, RAB9A, RASGRF2,
RASGRP3, RERG, RETREG1, RFX6, RGS7BP, RHOU, RIBC2, RLN2, RNF128, RNF180, ROBO2, RUNX1T1, RYR2, SACK1B, SAMD9, SCARNA9L, SCIN, SEMA3A, SEMA3D, SEMA3E, SFRP2, SGPP2, SH2D4A, SHC3, SLC10A5,
SLC13A4, SLC16A14, SLC16A2, SLC16A7, SLC1A1, SLC1A3, SLC25A13, SLC25A43, SLC30A10, SLC35D2, SLC40A1, SLC41A2, SLC44A5, SLC4A10, SLC4A4, SLC9A2, SLCO1A2, SLITRK3, SMCHD1, SNX19, SORBS1, SOWAHC, SOX5, SPINT1, SPINT2,
SQOR, STAMBPL1, STEAP3, STK26, STOX1, STXBP6, SYAP1, SYBU, SYT1, SYT11, SYT14, SYTL5, TAS2R10, TBC1D30, TBC1D8B, TCF4, TES, TGFB2, THBS4, TLX1, TMBIM1, TMBIM4, TMEM144, TMEM229A, TMEM255A,
TMEM267, TNFRSF9, TRERF1, TRPC4, TSHZ3, TSPAN12, TXLNG, USP9X, VSIG1, WIF1, XK, ZFP30, ZFP82, ZFX, ZNF100, ZNF141, ZNF155, ZNF181, ZNF221, ZNF222, ZNF223, ZNF224, ZNF225, ZNF226, ZNF227,
ZNF229, ZNF230, ZNF233, ZNF234, ZNF260, ZNF283, ZNF284, ZNF285, ZNF287, ZNF30, ZNF300, ZNF302, ZNF37BP, ZNF382, ZNF383, ZNF385B, ZNF404, ZNF420, ZNF45, ZNF461, ZNF480, ZNF492, ZNF506, ZNF527, ZNF528,
ZNF529, ZNF542P, ZNF544, ZNF546, ZNF558, ZNF566, ZNF567, ZNF568, ZNF569, ZNF570, ZNF571, ZNF573, ZNF583, ZNF585B, ZNF594, ZNF607, ZNF625, ZNF626, ZNF658B, ZNF682, ZNF737, ZNF780A, ZNF780B, ZNF790, ZNF793,
ZNF826P, ZNF829, ZNF85, ZNF850, ZNF860, ZNF875

Down-regulated or lower (144):
ABI3BP, ADAMTS5, ADGRE2, AK7, ALDH1L2, ALDH2, ALDOC, ANG, ANKRD37, ARL10, BCO1, BEX5, BRINP3, BST2, C1orf54, CALCB, CCN1, CDH11, CDT1, CENPI, CKS2, CNN2, CNTNAP4, COL5A2, CPT1A,
CREBRF, CRYAB, CT45A1, CT45A2, CT45A3, CT45A5, CTSF, CYP7B1, DMC1, DOK6, DPYD, DSEL, EEF1A2, EMP3, ENO2, FBLN1, FBN1, FGF10, FLNC, FUT9, GABRA2, GABRB1, GNAO1, GNE, GPC3,
GPC5, GSTM1, GSTM2, GSTM4, GYG2, GYPC, H2BC7, H2BW4P, HOXC11, HSPB1, IFITM2, IFITM3, IGFBP4, KCNT2, KDELR3, LASP1, LINGO2, LIX1L, LRFN5, LRRCC1, LRRN1, MGARP, MILR1, MMP16, MRPL49,
MSMO1, MT1DP, MT1F, MT1G, MT1H, MT1L, MT1X, MT2A, MTCL3, MVD, MYOF, MYOZ1, NAP1L3, NCAM2, NELL1, NMI, OSTN, PCYT1B, PER1, PHYHD1, PI15, PNPLA3, PNPLA4, PPP1R3C, PRAC1,
PRKX, PRTFDC1, PTGIS, PTGR1, PUDP, RORB, SAGE1, SFRP1, SLC22A17, SLC44A2, SLITRK5, SNORA1, SNORA10, SNORA23, SNORA64, SNORD25, SNORD26, SNORD27, SNORD45B, SNORD5, SNORD54, SPARC, SPOCK3, SRGN, STEAP1B,
STMN2, STXBP5L, SULT4A1, TMEM47, TMSB15A, TNMD, TXNIP, ULBP2, VIPAS39, WASIR2, YPEL1, ZDHHC22, ZGRF1, ZNF114, ZNF160, ZNF320, ZNF468, ZNF701, ZNF717
